Organism: Homo sapiens
Source: Enrichr library LINCS L1000 Chem Pert
Set type: genes differentially expressed after treatment with a drug or compound
Resource: https://clue.io/

Up-regulated or higher (28):
KBTBD11, HAVCR1, NABP1, LGR5, KLHL35, IMPDH1, ZNHIT6, NRIP3, ZNF783, TLE6, ZNF79, NPR3, LDHC, DTNA, SNHG20, PPP2R5D, ARHGAP19, KLK13, NPAS2, ZNHIT2, EPB41L1, AKTIP, EIF4ENIF1, TCP10L3, CCKAR,
NUBP2, NPR2, AHCYL2

Down-regulated or lower (23):
ACOT7, ADAM5, ANKRD36BP2, APEH, APOC4, APRT, ARHGAP26, ASH1L, ATP6V1E1, BCAT2, BLCAP, BRCA2, CDHR1, CDK2, CTTN, FEZ2, HDLBP, HNRNPH2, HSD17B12, KLF3-AS1, NGRN, RAB27A, RBM15B

Gene set: CPC002 VCAP 6H-tranilast-10.0
